# CALB1

Organism: Homo sapiens
Source: Harmonizome dataset LINCS L1000 CMAP CRISPR Knockout Consensus Signatures
Set type: gene perturbation
Association: gene-gene associations by differential expression of gene A following perturbation of gene B
Measurement: gene expression by L1000 assay

calbindin 1, 28kDa. The protein encoded by this gene is a member of the calcium-binding protein superfamily that includes calmodulin and troponin C. Originally described as a 27 kDa protein, it is now known to be a 28 kDa protein. It contains four active calcium-binding domains, and has two modified domains that are thought to have lost their calcium binding capability. This protein is thought to buffer entry of calcium upon stimulation of glutamate receptors. Depletion of this protein was noted in patients with Huntington disease. [provided by RefSeq, Jan 2015] (NCBI Entrez Gene Database, 793)

Increased expression (250):
STAT3, RNF167, THBS1, CYP1B1, KRT19, CYP4B1, METRN, LITAF, LCN2, COG7, HLA-DQA1, CEMIP, DAXX, HTRA1, CDH1, AOC1, AREG, ALCAM, IRX5, BAMBI, S100P, FOLR1, HERPUD1, GPR137B, TIMM22,
MDK, SH3YL1, IGFBP2, TACSTD2, FAM171A1, TSPAN1, SCGB2A1, EPCAM, NEDD9, VAMP8, IFI6, CAST, GPM6B, ADD3, EIF5, FAIM, EIF5A, CRABP2, GPRC5A, CRABP1, SGK1, TPBG, IL1R1, SEL1L3, ADIRF,
FOS, CALB1, SLC39A8, DHRS3, PPIB, BASP1, MSLN, DNAJC6, OCRL, KRT13, SPINT2, RPS6KA2, P2RX5, ENPP4, PDCD4, SORBS2, TNFSF10, CTNNB1, PTGES, CYBA, GRAMD2B, FXYD3, ISG15, PLAT, ANXA1,
C6orf62, TRIB2, MSMB, NEU1, PADI2, PITX3, CXCL8, DENND2D, MICB, CAPG, TGFA, SWAP70, ISYNA1, QPRT, PID1, RCAN1, ZNF165, NR2F1, ELF3, GREB1, PIR, CTSD, PLLP, NTS, SLC2A10,
LGALS3BP, IL7R, SELENBP1, S100A11, KRCC1, PTP4A1, AUTS2, NPC2, USP46, PLAAT4, CNN2, PDIA6, GPNMB, CDH3, AQP3, FBXO11, PCSK1N, PDZD8, DACH1, ASAP2, SLC4A4, ARPC1B, EYA2, IFITM1, POU2AF1,
ARMCX2, SLC35A2, RGS4, GRAMD1C, WFDC2, PPM1H, YPEL5, CXCL12, IFIT1, PLK1, LXN, UBFD1, ELOVL2, ATP6V1H, HSPA2, MUC16, HSPH1, MX1, MLPH, ZMAT3, GSTZ1, SUPV3L1, PHACTR1, CLIC1, PRODH,
MARCKSL1, FOXJ1, PLGRKT, CFI, ALPL, ACAT2, HMGA1, MFAP3L, TIMM17B, HSPA5, LAMP3, BCAS1, LEFTY1, LAMP5, SALL1, KLHL2, PAMR1, RAB9A, SDC1, CFAP298, TOB1, PTK2, DERL2, EVI2A, BPIFA1,
H1-2, DDIT3, ASRGL1, RAB21, CTH, WEE1, ID1, AGTR1, MYO1B, CNP, NAT1, CRYM, EMP2, DHRS2, SPRY2, CTSW, BDH2, SEMA3B, ESR1, MMP10, HNRNPL, REL, BUD31, BTK, SRPX,
PLEKHF2, MAP1LC3B, UCP2, MAST3, CIB1, ECEL1, HSD11B2, RAI14, STK17A, FTH1, ITM2C, SNCA, TP53I3, BIK, TAPBP, TRAF4, DKK1, BMP4, ATP6V0E1, AKIRIN1, CUTA, SLC14A1, PYCARD, AKR1B1, SLC16A2,
FBLN5, COL9A3, PDIA3, RAP1B, CYP1A1, PSMC3IP, GRIA2, SAT1, OASL, FGFR3, SKAP2, MVP, HAT1, EPHX1, ISG20, PPID, SLPI, TARP, FGF1, CXCL1, PAPSS2, TSPO, DIO1, PSPH, ALDH3B1

Decreased expression (248):
HMGCS1, DNAJA3, PAN2, MAGEA3, XPO7, S100A8, GNA11, CXCL10, RPS4Y1, MAGEA12, BCHE, CDC20, REEP1, SPRR1B, CD163, NEAT1, LMO3, C1QA, MTUS1, SLC39A14, RAPSN, FABP4, CXCL11, HOPX, CD14,
TNFAIP6, SSX1, CD36, KRT1, SNX7, KDM5D, RXRA, CXCL9, F13A1, APOA1, SSBP2, NMU, CD34, TWIST1, DAPK1, C1QB, COL15A1, BSG, CA2, SERPINB4, AKR1B10, CCL18, FSTL1, SLC16A1, AQP1,
RBPMS, CTSZ, FASN, TMEM176B, FGL2, CYP26B1, MFHAS1, HOXC6, KRT14, PPL, LYZ, VSIG4, PKP1, CD99, CD93, S100A2, SPARCL1, ME1, GCH1, CRCT1, MAGEA4, ALDH1A1, MS4A6A, AKR1C3, SPRR2B,
PGGHG, IMPA2, S100A9, GGA1, TNS1, IQGAP2, COL1A2, RTL8C, FHL1, VCAM1, MAGEA1, AUH, ANKRD10, CCL8, GATM, SNHG14, CD164, RFTN1, SLC24A3, PDGFRL, SCGN, PTP4A3, NOVA1, RNPS1, DCLK1,
MEX3D, CPVL, CHPT1, LY6D, RUFY3, DDX17, CILP, DPYD, KRT17, PMP22, ZBTB20, KHDRBS3, SETBP1, RAD23A, STK32B, CRAT, ENTPD4, ERG, RBFOX2, STXBP2, MS4A4A, SERPINB5, IGFBP5, CAMKK2, SPINK2,
MKNK1, LDOC1, PRC1, IL13RA2, ITGA6, PRSS3, GSTA4, GINS1, METTL3, CSRP3, PLXNC1, UTRN, MGP, SERPINF1, SOX9, MPP1, PTH2R, KPNB1, CAV1, SMARCC2, RGS5, MNDA, SELENOP, PLCB1, SERPING1,
CYB5A, LAMC1, TCF4, FADS1, FBLN2, SLIT2, FOXN3, LAIR1, EIF1AY, CA3, COL6A2, PI3, NPL, CXCL5, MST1, KRT6B, GULP1, SKP2, KANK2, VPS72, H1-0, SETD5, SRSF1, P2RX1, DSG1,
PPP1CC, CCR1, ADCY2, TIMP3, FGFR1, TENT4A, DDX39A, U2AF2, TCF7L2, SYNM, PILRB, UBE2I, TENM1, PCGF3, AKAP8, ELANE, KCNN2, LYST, TTN, MYBPC1, SLC6A8, MMP2, PTER, EPB41L3, KRT6A,
SLCO2B1, COL3A1, CTDSP2, IL32, CPE, BAZ2A, KRAS, CROCCP2, SLC29A1, PLA2G2A, TFF2, PBK, HMBOX1, PXDN, MACROH2A1, FGB, SERPINB3, HMGB1, WWC3, ZFPM2, MRPL42, COMMD3, CDK5RAP3, MAPK6, TPTE,
KIF18B, DLD, SOX11, DCT, SCN3A, FOXF1, MARCHF1, SH3BGRL, DMXL2, PHACTR2, NCOA3, RAD23B, RHOA, SRC, SRP9, ALOX12, TMPRSS4, ANGPT2, GAL, RDH11, PPP1R1A, FZD5, TM4SF4

Link: https://ncbi.nlm.nih.gov/gene/793
